# SA-1457769

Organism: Homo sapiens
Source: Harmonizome dataset LINCS L1000 CMAP Chemical Perturbation Consensus Signatures
Set type: small molecule perturbation
Association: gene-small molecule associations by differential expression of gene following small molecule perturbation
Measurement: gene expression by L1000 assay

Increased expression (1):
- RPS4Y1 (ribosomal protein S4 Y-linked 1)
